# CPD001 MCF7 6H-ethacrynic acid-10.0

Organism: Homo sapiens
Source: Enrichr library LINCS L1000 Chem Pert
Set type: genes differentially expressed after treatment with a drug or compound
Resource: https://clue.io/

Up-regulated or higher (30):
ABCA1, ADSL, ALDOB, APOC4, APOD, ASGR2, ASH1L, BBIP1, BRCA2, CDHR1, CIB2, DHRS2, DNAH9, ERLIN1, GAS2, GNAT1, HSP90B1, KIF5C, POLR1HASP, PTK2B, SH3BP5, SYNGR3, WDR26, ZNF839, ZNF84,
ZNF93, ZNHIT1, ZNRF4, ZP2, ZRSR2

Down-regulated or lower (36):
ABI2 ADAM17 ALDH9A1 ALDOA ARID1A ASS1 ATP6V0A1 ATP6V0C BCL6 CCNC CD207 CHML CLEC1B CNOT8 COL4A3 COPS8 COPZ1 CPOX CYP2R1 GAPDH H2BC8 INO80B IPO9 ITGA2B KIF5B
LOC100508797 MAP4K5 MTMR7 NPY NRSN2 NRTN PDE4DIP PPP1R9A PTPN21 TMCO1 TUBB6
